# BRD-K78431006_crizotinib_MCF7_3_h_3.33_um

Organism: Homo sapiens
Source: Harmonizome dataset LINCS L1000 CMAP Signatures of Differentially Expressed Genes for Small Molecules
Set type: small molecule perturbation
Association: gene-small molecule associations by differential expression of gene following small molecule perturbation
Measurement: gene expression by L1000 assay

Increased expression (61):
- 1060P11.3
- ACKR1 (atypical chemokine receptor 1 (Duffy blood group))
- APOLD1 (apolipoprotein L domain containing 1)
- ARID4B (AT-rich interaction domain 4B)
- AZGP1 (alpha-2-glycoprotein 1, zinc-binding)
- BIRC2 (baculoviral IAP repeat containing 2)
- CCN1 (cellular communication network factor 1)
- CCN3 (cellular communication network factor 3)
- CD24 (CD24 molecule)
- CILP (cartilage intermediate layer protein)
- CLEC2B (C-type lectin domain family 2 member B)
- CLU (clusterin)
- CP (ceruloplasmin)
- CSRP2 (cysteine and glycine rich protein 2)
- CXCL12 (C-X-C motif chemokine ligand 12)
- DHRS2 (dehydrogenase/reductase 2)
- EXOSC4 (exosome component 4)
- FBLN1 (fibulin 1)
- FBN2 (fibrillin 2)
- GCLC (glutamate-cysteine ligase catalytic subunit)
- GLA (galactosidase alpha)
- GPX3 (glutathione peroxidase 3)
- H2BC5 (H2B clustered histone 5)
- ICAM1 (intercellular adhesion molecule 1)
- INSM1 (INSM transcriptional repressor 1)
- ISYNA1 (inositol-3-phosphate synthase 1)
- KIF14 (kinesin family member 14)
- KRT18 (keratin 18)
- KRT5 (keratin 5)
- MEIS2 (Meis homeobox 2)
- MMP10 (matrix metallopeptidase 10)
- MMP7 (matrix metallopeptidase 7)
- OLFM4 (olfactomedin 4)
- OPN3 (opsin 3)
- PAN2 (poly(A) specific ribonuclease subunit PAN2)
- PDE2A (phosphodiesterase 2A)
- PDGFD (platelet derived growth factor D)
- PDGFRL (platelet derived growth factor receptor like)
- PEG10 (paternally expressed 10)
- PFKFB3 (6-phosphofructo-2-kinase/fructose-2,6-biphosphatase 3)
- PGGHG (protein-glucosylgalactosylhydroxylysine glucosidase)
- PLAU (plasminogen activator, urokinase)
- PLCB1 (phospholipase C beta 1)
- PRAME (PRAME nuclear receptor transcriptional regulator)
- PROM1 (prominin 1)
- SFRP1 (secreted frizzled related protein 1)
- SINHCAF (SIN3-HDAC complex associated factor)
- SORL1 (sortilin related receptor 1)
- TACSTD2 (tumor associated calcium signal transducer 2)
- TGFBI (transforming growth factor beta induced)
- THBS2 (thrombospondin 2)
- TIE1 (tyrosine kinase with immunoglobulin like and EGF like domains 1)
- TKTL1 (transketolase like 1)
- TNFAIP2 (TNF alpha induced protein 2)
- TNFSF10 (TNF superfamily member 10)
- TNS3 (tensin 3)
- TPBG (trophoblast glycoprotein)
- TPSAB1 (tryptase alpha/beta 1)
- TRIM29 (tripartite motif containing 29)
- VAV3 (vav guanine nucleotide exchange factor 3)
- VTCN1 (V-set domain containing T cell activation inhibitor 1)

Decreased expression (51):
CDH11, CDK5R1, OAS1, RNASET2, TSPAN8, RPS6KA2, GNAI1, ISG15, SLC39A8, CEACAM5, SCGB2A1, STAT3, PDGFA, F13A1, GLIPR1, RAP1GDS1, ZDHHC6, HOPX, STAT1, STMN2, PSPH, LAGE3, DEGS1, CKB, WASHC4,
EIF5, MX1, PWP1, COL1A2, SPINK1, MAT2A, MME, COL3A1, BRCA1, PSD3, CHL1, IFI44L, SLC26A2, PPP3CA, CEBPA, IFRD2, RGS4, ZIC1, ADRB2, ODC1, LMO2, NELL2, MAOA, ID1, POLE2,
PRKACB
